Belumosudil_NCI-H1792
Homo sapiens, Harmonizome dataset Tahoe Therapeutics Tahoe 100M Perturbation Atlas

Belumosudil perturbation in NCI-H1792 cell line (Tahoe Therapeutics)

Set type: drug perturbation
Association: gene-drug perturbation associations by differential expression of gene following drug perturbation
Measurement: gene expression by RNA-seq

Increased expression (100):
- HSP90B1 (heat shock protein 90 beta family member 1)
- SMAD3 (SMAD family member 3)
- HSP90AB1 (heat shock protein 90 alpha family class B member 1)
- NAMPT (nicotinamide phosphoribosyltransferase)
- HIF1A (hypoxia inducible factor 1 subunit alpha)
- HSPA5 (heat shock protein family A (Hsp70) member 5)
- PCBP2 (poly(rC) binding protein 2)
- PTMA (prothymosin alpha)
- HNRNPA1 (heterogeneous nuclear ribonucleoprotein A1)
- OGA (O-GlcNAcase)
- CTNND1 (catenin delta 1)
- MYH9 (myosin heavy chain 9)
- ITGB1 (integrin subunit beta 1)
- GPRC5A (G protein-coupled receptor class C group 5 member A)
- PABPC1 (poly(A) binding protein cytoplasmic 1)
- HNRNPU (heterogeneous nuclear ribonucleoprotein U)
- OS9 (OS9 endoplasmic reticulum lectin)
- HSPD1 (heat shock protein family D (Hsp60) member 1)
- NPM1 (nucleophosmin 1)
- TFPI (tissue factor pathway inhibitor)
- VIM (vimentin)
- APLP2 (amyloid beta precursor like protein 2)
- KDM3A (lysine demethylase 3A)
- SOD2 (superoxide dismutase 2)
- CALR (calreticulin)
- CANX (calnexin)
- PRRC2C (proline rich coiled-coil 2C)
- MAP4K4 (mitogen-activated protein kinase kinase kinase kinase 4)
- EIF3B (eukaryotic translation initiation factor 3 subunit B)
- EEF2 (eukaryotic translation elongation factor 2)
- PDIA3 (protein disulfide isomerase family A member 3)
- RPL19 (ribosomal protein L19)
- FAM13A (family with sequence similarity 13 member A)
- RICTOR (RPTOR independent companion of MTOR complex 2)
- AKAP12 (A-kinase anchoring protein 12)
- HSP90AA1 (heat shock protein 90 alpha family class A member 1)
- MT2A (metallothionein 2A)
- HNRNPA2B1 (heterogeneous nuclear ribonucleoprotein A2/B1)
- PARD3 (par-3 family cell polarity regulator)
- PDIA4 (protein disulfide isomerase family A member 4)
- RNF145 (ring finger protein 145)
- TXNRD1 (thioredoxin reductase 1)
- BASP1 (brain abundant membrane attached signal protein 1)
- FNDC3B (fibronectin type III domain containing 3B)
- SET (SET nuclear proto-oncogene)
- KYNU (kynureninase)
- PRELID2 (PRELI domain containing 2)
- DNAJC5 (DnaJ heat shock protein family (Hsp40) member C5)
- YBX1 (Y-box binding protein 1)
- UGCG (UDP-glucose ceramide glucosyltransferase)
- NAP1L1 (nucleosome assembly protein 1 like 1)
- TAF1D (TATA-box binding protein associated factor, RNA polymerase I subunit D)
- TNIP1 (TNFAIP3 interacting protein 1)
- KIF5B (kinesin family member 5B)
- WAC (WW domain containing adaptor with coiled-coil)
- B4GALT5 (beta-1,4-galactosyltransferase 5)
- COXFA4L3 (cytochrome c oxidase associated subunit FA4L3)
- MYO10 (myosin X)
- HIVEP2 (HIVEP zinc finger 2)
- USP3 (ubiquitin specific peptidase 3)
- HNRNPH1 (heterogeneous nuclear ribonucleoprotein H1)
- YTHDC1 (YTH N6-methyladenosine RNA binding protein C1)
- APP (amyloid beta precursor protein)
- STRN3 (striatin 3)
- ADD3 (adducin 3)
- MYOF (myoferlin)
- SH3KBP1 (SH3 domain containing kinase binding protein 1)
- ATP13A3 (ATPase 13A3)
- UBR4 (ubiquitin protein ligase E3 component n-recognin 4)
- RPS12 (ribosomal protein S12)
- CSDE1 (cold shock domain containing E1)
- EIF1 (eukaryotic translation initiation factor 1)
- GPHN (gephyrin)
- AHNAK (AHNAK nucleoprotein)
- PPFIBP1 (PPFIB scaffold protein 1)
- ANXA1 (annexin A1)
- PDIA6 (protein disulfide isomerase family A member 6)
- ACTR2 (actin related protein 2)
- NUCKS1 (nuclear casein kinase and cyclin dependent kinase substrate 1)
- ASPH (aspartate beta-hydroxylase)
- XPO1 (exportin 1)
- DYNC1H1 (dynein cytoplasmic 1 heavy chain 1)
- CALM2 (calmodulin 2)
- RPL23 (ribosomal protein L23)
- PHIP (PHIP subunit of CUL4-Ring ligase complex)
- ALCAM (activated leukocyte cell adhesion molecule)
- IMMP2L (inner mitochondrial membrane peptidase subunit 2)
- MIS18BP1 (MIS18 binding protein 1)
- PDK3 (pyruvate dehydrogenase kinase 3)
- TRIO (trio Rho guanine nucleotide exchange factor)
- PPP1R15A (protein phosphatase 1 regulatory subunit 15A)
- HUWE1 (HECT, UBA and WWE domain containing E3 ubiquitin protein ligase 1)
- ARRDC3 (arrestin domain containing 3)
- TOP2A (DNA topoisomerase II alpha)
- RBM25 (RNA binding motif protein 25)
- ECE1 (endothelin converting enzyme 1)
- PPP2R5E (protein phosphatase 2 regulatory subunit B'epsilon)
- RPLP2 (ribosomal protein lateral stalk subunit P2)
- RAB8B (RAB8B, member RAS oncogene family)
- RPL9 (ribosomal protein L9)

Decreased expression (100):
ITPR1, IGFBP3, PDE4D, CAMK1D, GAPDH, LOX, MEF2A, CDH13, FN1, NRG1, FTH1, MTSS1, RABGEF1, STC1, SDK1, PTGS2, ANKRD28, AGAP1, CD55, GRB10, SERPINE2, PITPNC1, EGR1, RAB1A, DPYD,
APBB2, NPAS2, TIMP1, PHLDA1, LRRFIP1, ABCA1, MAGI2, MAML3, JARID2, IL1B, FBN1, NDRG1, SCD, RAI14, TMEM165, CLMP, P4HB, CYP1B1, BTG1, SNX9, DTNA, GFPT1, TFPI2, ZMYND8, CLIC4,
ABL2, HM13, CA12, CALU, LRRC8C, PAG1, TMTC1, RND3, GREB1L, CCDC88A, PSD3, SEC31A, DENND4A, UBE2E2, MRPS6, LOC102724023, PYGL, SEC24A, NFATC2, MYADM, TPST1, CDK14, NLRP1, HMGA2, SGIP1,
LTBP1, RAB7A, ARL4C, SLC41A2, OSMR, SLC44A5, FNIP1, CXCL8, FOSB, TTC3, SYNJ2, HMGCS1, SUPT3H, ADAMTS6, DNER, F3, SLC5A3, ESYT2, HIPK2, LPP, BMERB1, ZEB2, ENOSF1, DOCK5, DIP2C
